BRD-U74615290_-666_A375_6.0_h_10.0_um
Homo sapiens, Harmonizome dataset LINCS L1000 CMAP Signatures of Differentially Expressed Genes for Small Molecules

Set type: small molecule perturbation
Association: gene-small molecule associations by differential expression of gene following small molecule perturbation
Measurement: gene expression by L1000 assay

Increased expression (36):
LTBP1, IGF2BP3, ADH1B, MX1, GPM6B, PRR7, EGFL6, SCUBE2, POSTN, ACKR3, FRZB, CCNB1IP1, ISG15, 1060P11.3, MAF, MMP12, CDH1, DCLK1, MME, RPS4Y1, AQP1, CCL18, HERC5, GPX2, ARMCX1,
TDO2, IFI44L, SFN, TNFAIP6, CD24, ADO, CA2, COL3A1, CCL8, DDX60, LGR5

Decreased expression (35):
UAP1, PEG10, PLK1, TUBA1A, TM4SF1, RFX5, ACOT9, ANPEP, SMURF2, STK17A, MXRA7, FBXO21, MOK, PNMA1, WT1, PTX3, KRT18, FOS, NID1, MSLN, RND3, PLAT, ACAT1, ALDH1A3, SFRP1,
CCN2, SERPINE2, TLCD3A, ZBTB18, SLC5A3, TLE4, CCN1, PKP4, C3, AXL
